Set: CPC016 A549 6H-irinotecan hydrochloride trihydrate-10.0
Species: Homo sapiens
Database: Enrichr library LINCS L1000 Chem Pert
Set type: genes differentially expressed after treatment with a drug or compound
Resource: https://clue.io/

Up-regulated or higher (133):
AAGAB, ABCE1, ACAA2, ADRA1A, AKAP13, ANKRD12, ARID4B, ASB4, ATP6V0E1, ATP6V1E1, ATXN10, BRD3OS, CA3, CD4, CDC14A, CDH3, CDK2AP1, COPS7B, COPS8, CTSL, DCAF11, DDB2, DDX28, DGCR6L, DKFZP434A062,
DTX2, EXT1, FBXO21, FSTL3, GABPB1, GGCX, GMFB, GPATCH8, GSAP, HINT1, HNRNPA3, HSPA1L, HUNK, HUS1, IFNA14, IFT122, IGF1R, IGHM, IGHMBP2, IGKC, IL13RA1, IL16, IL22RA1, INF2, ING1,
INTS9, IQSEC3, ITCH, ITGA2, ITGA2B, ITGB1BP1, ITPR1, JAKMIP2, JPT2, JUN, KCNJ1, KDM4A, KDM5B, KIF17, KIRREL1, KNG1, KRT5, L1CAM, LMO4, LOC100287483, LSM14A, MAP2K2, MARS1, MEIS3P1, MLEC,
MSX1, MT1G, MTHFD2, MTMR7, MYCBP2, NBR1, NCR1, NCR3, NFATC3, NFKBIB, NPHP4, NPRL3, NR4A3, NRF1, NRG1, NRP1, NRXN2, OAT, P2RY14, P2RY2, PATJ, PCNA, PGAM1, PHKA1, PIGF,
PIP4K2A, PLCB3, PPFIBP2, PPIA, PPIC, PRC1, PRMT8, PRPF18, PRPSAP2, PRR14, PYGL, RTN3, SIGLEC8, TALDO1, TANC2, TAPBPL, TBC1D1, TBXA2R, TCEAL4, TCP10L3, TERF1, TM4SF1, TNK2, UBQLN2, ULK2,
USP15, WSB1, YME1L1, ZBTB24, ZKSCAN4, ZNF329, ZWILCH, ZXDC

Down-regulated or lower (100):
ABHD5, ACTL7B, ADCY2, ADM, ADPRH, AGL, AKR1C1, ALDH6A1, AMZ2, ANKRD36BP2, AP3S2, APEH, APOC4, AQP1, ARPP19, ARRB2, ARTN, ASAP3, ASB1, ASGR2, ASMT, ATP2A3, ATP5MJ, B3GALT1, BAHD1,
BTC, CACNB1, CASP10, CASP2, CBL, CCDC33, CCDC40, CCDC92, CCL19, CCL5, CD53, CD6, CD86, CGREF1, CIB2, CLDN7, CNTLN, COL8A1, COMT, CSH1, CYP2D6, DAXX, DCAF8, DCPS, DENR,
DHRS2, DNAJC4, DNAL4, DNTTIP2, DPYD, EHMT1, EIF1AX, EIF4B, EPB41L2, EPHA3, ERG, ESRRA, EVA1B, FAM184A, FDFT1, FMO2, GDI2, GHITM, GNG11, GOLGB1, GRK3, H3C11, HEG1, HHEX, HNRNPH2,
HNRNPM, HROB, IKBKE, MYL9, OXCT1, PLXNA1, PRB1, PRKAR1B, PSMC6, PTGS1, PTPRK, PUM2, PVRIG, RSRP1, SLC25A16, SLC30A10, SLC38A6, STX1A, TFDP1, TMED10, TMEM267, TNFRSF4, WDR26, ZNF862, ZNF91
